Organism: Mus musculus
Source: Enrichr library HDSigDB Mouse 2021
Set type: gene signatures collected for Huntington's disease research
Resource: https://www.hdinhd.org/

Genes (851):
Brme1, Prrc1, Mms22l, Ripk2, Qtgal, Pidd1, Fancl, Ano10, Slc60a1, Gucy1a1, Tbce, Col15a1, Tkfc, Slitrk1, Irak1, Cnga4, Cd276, Gas2, Heyl, Fmnl3, Adck2, Trub1, Tmem220, Asb14, Slc25a35,
Lrrc8d, Uba7, Pth2r, Lama4, Mkx, Mx2, Mbtps1, Plek, Bbs10, Nsl1, Ctso, Spats1, Col9a1, Nfatc3, Hace1, Nxpe4, Chaf1a, Zwilch, Abhd18, Mks1, Bloc1s5, Dnaaf19, Sspn, Hemk2, Slc40a1,
Pex2, Yy2, Stag1, Nectin3, Setdb2, Hunk, Nsmaf, Ccdc87, Erfe, Strada, Rft1, Ggcx, Rfc3, Ddx59, Tubgcp3, Zranb2, Tgds, Tcta, Acad12, Zfp82, Gpr137b, Thnsl2, Dusp22, Ankrd34c, Myadml2,
Ankrd16, Rfesd, Lrrc4c, Ovgp1, Galc, Slc16a5, Plekho2, Agbl3, Rad51ap2, Rsad1, Trim45, B3glct, Cep63, Nln, Ano4, Rhobtb3, Mcm2, Fadd, Rars2, Tmem143, Pnisr, Aox1, Rab36, Tnfrsf11a, Ltbp1,
Ammecr1, Helb, Zkscan5, Lipt2, Ngrn, Slc16a10, Gtf2a2, Slc25a47, Vmac, Brca2, Pdk1, Rcor3, Rabl3, Glb1l, Taf7l2, Rpap1, Med23, Nabp1, Kirrel3, Rwdd3, Mcm8, Poli, Stx17, Dact2, Rad52,
Rnf207, Slc30a10, Ing5, Cln6, Tmc8, Tex26, Clec14a, Thumpd2, Scyl3, Pnn, Dmac1, Cntln, Sco1, Gsta13, Pla2g4e, Dhx35, Slc22a15, Inhbe, Kif7, Luc7l3, Slc35f4, B3galt2, Vsig10, Ctf1, Tmem80,
Pigm, Exoc1, Slc15a3, Reck, Mtf2, Zbtb8a, Fbn1, Spry1, Ica1l, Fbxo32, Rbak, Zfand1, Flrt2, Tceanc, Adamts18, Lrrc18, Gtpbp10, Hhex, Dcx, Mttp, Ttc39a, Nlrc4, Myh3, Klhdc8a, Foxs1,
Pigw, Tgfbr2, Srpk3, Dtwd2, Pole, P2ry13, Nipal2, Ahr, Rasgef1b, Haus1, Naa40, Ift70a2, Atp13a5, Supv3l1, Mapk7, Elac1, Ganc, Chrac1, Nek9, Pi4k2b, Cpxm1, Id2, Top3a, Slc30a1, Rpgr,
Lrrc61, Ppfia4, Mbip, Tm7sf3, Prkab1, Slc26a4, Dpy19l1, Bend3, Zc3h6, Ncaph, Snx18, Mccc2, Sat2, Gpcpd1, Tbc1d7, Elp6, Sdr42e1, Pfn4, Trappc12, Ncapd3, Pih1d2, Lenep, Ltb4r2, Sp100, Cfap74,
Cx3cr1, Gbp5, Tlcd5, Tmem209, Jag1, Sytl2, Lck, Dtd2, Phf7, Ccdc9b, Slc35b3, Sox9, Spata7, Il20rb, Noxo1, Bbs2, Nfe2l3, Thsd1, Slc16a4, Sephs1, Lcp1, Itm2a, Maoa, Tyw3, Trdmt1,
Gjd2, Arglu1, Dipk2a, Lcmt2, Sack1f, Txnrd3, Fam13a, Lpar6, Trpm4, Ccdc90b, Edar, Guf1, Lrrcc1, Tmem175, Zdhhc24, Gpr157, Atad5, Ribc1, Ildr1, Ttc5, Primpol, Tlr9, Manea, Morn1, Rttn,
Sft2d3, Kdm4d, Hlx, Stx2, Ttc38, Tex35, Alpl, Ets1, Lrrc39, Gpr146, Omg, Psmf1, Lmo2, Rad51ap1, Fnbp4, Scpep1, Tmem18, Ankrd28, Atp11b, Mrpl16, Ctbs, Grik4, Fubp3, Mkrn2, Serpinb9h,
Lpar4, Hlcs, Ctc1, Zdhhc15, Smyd4, Lacc1, Serinc5, Ighmbp2, Nprl3, Ap4e1, Accsl, Lrif1, Prpf31, Ap5b1, Clcc1, Myh2, Ints6l, Adrb3, Bphl, Dsc2, Klhl23, Rxylt1, Lta4h, Dpp4, Greb1l,
Prorp, Asap3, Pik3cg, Tmem268, Dguok, Ccbe1, Prr36, Glyctk, Rab42, Abra, Ehhadh, Sephs2, Slc30a6, Pecr, Zgrf1, Slc24a5, Arhgef33, Tox3, Rras2, Eif2a, Zmynd12, Ppcs, Zfp90, Edn1, Alox12,
Tob1, Exo1, Ttc14, Mlh1, Cdkn2aip, Rhbdd1, Slamf9, Haus5, Ap4b1, Nt5dc1, Map3k21, Lrrc56, Neil1, Mamstr, Zfp1, Mcat, Vegfc, Pus10, Cdc40, Flad1, Rgp1, Hilpda, Ovol1, Ddias, Wdr5b,
Lnx1, Mocs3, Sp2, Alg6, Cd180, Ctps2, Heatr6, Ubp1, Alkbh3, Slamf1, Shpk, Xpa, Gask1b, Myef2l, Dffb, Fam76b, Mmut, Ano6, Rccd1, Ccl3, Irf1, Setd4, Ucp3, Nphp3, Tipin,
Dele1, Dnajb3, Nup210, Col19a1, Ctnnal1, Srsf5, Tap1, Itga4, Stxbp2, Mettl27, Slc18b1, Bloc1s6, Mtbp, Intu, Ccdc191, Vstm5, Slitrk2, Frat1, Acsm3, Clec2f, Dclre1a, Cwc22rt1, Ghr, Fzd6, Calcrl,
Cdpf1, Casp7, Adamts3, B3galt6, Slc27a5, Cxcl12, Zmat1, Naglu, Pkdrej, Birc3, Cog2, Thoc1, Dcaf17, Mtrf1, Micall2, Cdon, Tfrc, Napsa, Haus4, Shc2, Gprasp3, Fut2b, Myt1, Fbxo8, Slc37a1,
Zbtb25, Nwd2, Melk, Cd34, Ly6g6f, Angel2, Abhd14b, Trim68, Cdhr3, Atad2, Xkrx, Atg4a-ps, Cfap184, Jrk, Palb2, Bahcc1, Gpr84, Mppe1, Zkscan3, Ccno, Ppm1k, Cpeb2, Zbtb32, Sox12, Hmgxb4,
Krcc1, Fignl2, Mtfmt, Tesk2, Ccdc57, Npy5r, Bid, Tbc1d10c, Nppc, Zcchc4, B3galnt2, Gfm2, Tex9, Terb1, Rtn4ip1, Ccnq, Slc38a4, Tk2, Dcp1b, Med12, Hps3, Armcx5, Slc35d2, Thtpa, Cercam,
Dis3l2, Lca5, Nudt16, Dnajc10, Echs1, Barx2, Npas3, Tsacc, Capn6, Tmem74b, Abraxas1, Nmnat3, Egf, Lmcd1, Tgfb2, Ulk3, Hs3st1, Grik2, Cd2ap, Ccdc112, Zscan18, Fbxl4, Pard6g, Trmt13, Fbxo34,
Samsn1, Ccdc17, Mef2c, Dus4l, Pgap6, Angel1, Evpl, C1qtnf3, Idua, Arl4a, Tmem81, Slc9a8, Jph1, Tchh, Cd19, Acr, Bin3, Vangl2, Pstk, Lgals12, Tor3a, Kdm4c, Kbtbd8, Adamts16, Mmp11,
Prtg, Lca5l, Slc13a5, Cul7, Pms1, Accs, Rtel1, Oscp1, Gtf2ird2, Blm, Macir, Malt1, Ccdc14, Tmem14a, Sh2d3c, Srsf11, Stx3, Oxsm, Ccnj, Slc35a1, Rnasel, Pars2, Pskh1, Samd3, Kxd1,
Polr3g, Cep70, Ddx60, Nemp2, Amacr, Pitrm1, Pwwp3a, Dhfr, Pnpla3, Tlr3, Pafah2, Ninl, Hscb, Sapcd2, Trpv6, Cspg4, Tbx22, Gsx1, Mex3b, Washc3, Tmem86a, Ice2, Apcdd1, Sack1h, Wdr11,
Exoc3l4, Xrcc6, Adcy10, Mcm9, Lair1, Odf2l, Wdr73, Creb5, Herc6, Tmc6, Cpne1, Kctd18, Bche, Tssk4, Dcaf4, Fbxo5, Fbxo17, Ldb3, Tia1, Rfx5, Gdpd3, Add3, Lpl, Spata6, Dennd2c,
Tnfaip2, Qsox2, Plekhs1, Nudt18, Polq, Amotl2, Lrfn5, Bin2, Gtf2a1, Hemk1, Rasl11b, Chchd5, Ccdc62, Prpf39, Gpr12, Etfbkmt, Dcaf8, Myct1, Rbm11, Klf11, Hpgds, Dcst1, Gldn, Exosc8, Clec7a,
Snhg11, Spdef, Fam135a, Fam228b, Rubcnl, Ptpn21, Slc67a2, Hvcn1, Lrsam1, Kdr, Trim24, Ddhd2, Marveld1, Cacng6, Cep164, Cdh9, Zscan12, Lage3, Mak, Wipi1, Tacc3, Ptger2, Plag1, Osgepl1, H6pd,
Cimip2b, Dnmbp, Pnpla1, Slc6a6, Wdhd1, Abcb4, Cldn20, Trim59, Sbsn, Lactb2, Rnf144a, Ripply2, Atr, Ercc6l2, Zfp28, Lama5, Flrt3, Septin10, Kif15, Exo5, Endov, Ercc4, Serinc4, Dynlt2b, Gatd1,
Gas2l3, Neu3, Fn3k, Polm, Pkd1l3, Foxr2, Mocs1, Tnip2, Tnfsf10, Mrnip, Trit1, Elp4, Aldh9a1, Nr2f1, Nrap, Slf1, Ulk4, Cc2d1b, Cstf2, Ints2, Itk, Adamts15, Prc1, Ddb2, Sfxn4,
Nudt7, Atp9b, Nlrx1, Mansc1, Spaca6, Acsl1, Col22a1, Eif4ebp1, Aldh6a1, Arl15, Inpp5d, Cbr4, Fbxw7, Sack1b, Gli1, Catip, Map3k7, Cd46, Ptpn6, Ofd1, Prcp, Gk5, Tab1, Sfrp4, Pcsk5,
Usp3, Pigl, Cand2, Fn3krp, Slc35f2, Fbxo16, Gria4, Atp8b1, Cntn3, Mplkipl1, Ufl1, Parn, Ccnyl1, Rbm26, Pm20d2, Fgf9, Cep72, Nup37, Cutc, Cdc42ep3, Golga5, Phf20l1, Klhl6, Trpv3, Lmod3,
Ttc22, Far2, Ccr2, Tbl1xr1, Ccdc177, Tctn1, Ppp1r10, Nkx3-1, Cfap263, Tubgcp5, Spata24, Mybpc2, Foxred1, Xpc, Mms19, Mios, Brd8, Rassf9, Fbxo36, Ipo9, Tlk2, Nanos2, Nectin4, Zcchc3, Parp16,
Hs1bp3, Pxylp1, Adcy8, Mtx3, Nsun6, Npy1r, Zkscan2, Cirbp, Ect2, Usp43, Uvssa, Fgf23, Klhl10, Rab40b, Ppip5k2, Agbl5, Btbd19, Zranb3, Kdm6a, Apbb1ip, Tmem186, Chrna1, Gstz1, Cd274, Ntrk3,
Tek, Ccdc142, Fzd10, Man2b2, Eif5, Timm44, Pxmp4, Bace2, Luc7l2, Ptgr2, Pilrb2, Mettl21a, Itga8, Pdgfrb, Scai, Efcab7, Zfand4, Gfpt2, Rbm25, B9d1, Ccna2, Arhgap30, Msc, Akip1, Pan2,
Il17rd

Set: Cortex RNA M13 Module (Salmon) PMID26900923
Study: PMID:26900923
